Organism: Homo sapiens
Source: Enrichr library LINCS L1000 Chem Pert
Set type: genes differentially expressed after treatment with a drug or compound
Resource: https://clue.io/

Up-regulated or higher (26):
AKR1C3, AQP3, BEX1, CD55, H1-2, MAMLD1, MMP7, MYBL1, NTS, PEG10, PLAC8, PNMA2, RGS2, RPL27A, RPS11, RRAS2, SCD, SLC1A3, SLPI, SPON1, TFRC, TMSB15A, TUBA4A, TUBB2A, UCHL1,
XIST

Down-regulated or lower (46):
- DUSP4 (dual specificity phosphatase 4)
- SCNN1A (sodium channel epithelial 1 subunit alpha)
- ZFP36L1 (ZFP36 like 1 zinc finger CCCH-type)
- SPAG4 (sperm associated antigen 4)
- ACAT1 (acetyl-CoA acetyltransferase 1)
- MMP9 (matrix metallopeptidase 9)
- SFRP4 (secreted frizzled related protein 4)
- DKK3 (dickkopf Wnt signaling pathway inhibitor 3)
- TBX2 (T-box transcription factor 2)
- DACT1 (dishevelled binding antagonist of beta catenin 1)
- CTSZ (cathepsin Z)
- WT1 (WT1 transcription factor)
- CD81 (CD81 molecule)
- MRPS2 (mitochondrial ribosomal protein S2)
- IGFBP4 (insulin like growth factor binding protein 4)
- TGFBR2 (transforming growth factor beta receptor 2)
- ITGA6 (integrin subunit alpha 6)
- CHIC2 (cysteine rich hydrophobic domain 2)
- FLRT2 (fibronectin leucine rich transmembrane protein 2)
- KDM5D (lysine demethylase 5D)
- IGHD (immunoglobulin heavy constant delta)
- FAS (Fas cell surface death receptor)
- RPS4Y1 (ribosomal protein S4 Y-linked 1)
- SIRT3 (sirtuin 3)
- KRT6A (keratin 6A)
- PDGFC (platelet derived growth factor C)
- CCN1 (cellular communication network factor 1)
- HLA-DPA1 (major histocompatibility complex, class II, DP alpha 1)
- MID1IP1 (MID1 interacting protein 1)
- AEBP1 (AE binding protein 1)
- CD93 (CD93 molecule)
- TLR4 (toll like receptor 4)
- MAF (MAF bZIP transcription factor)
- TCF21 (transcription factor 21)
- ID3 (inhibitor of DNA binding 3)
- CD9 (CD9 molecule)
- ALDH1A3 (aldehyde dehydrogenase 1 family member A3)
- EIF1AY (eukaryotic translation initiation factor 1A Y-linked)
- OGN (osteoglycin)
- PTN (pleiotrophin)
- ANXA3 (annexin A3)
- GNAI1 (G protein subunit alpha i1)
- F13A1 (coagulation factor XIII A chain)
- SPP1 (secreted phosphoprotein 1)
- DDX10 (DEAD-box helicase 10)
- LAMB1 (laminin subunit beta 1)

Gene list: LJP006 SKBR3 3H-AS-605240-0.12
